# CPC013 MCF7 24H-hy-10161-10.0

Organism: Homo sapiens
Source: Enrichr library LINCS L1000 Chem Pert
Set type: genes differentially expressed after treatment with a drug or compound
Resource: https://clue.io/

Up-regulated or higher (48):
ACKR4 ADH5 AKR1C2 APOE ARHGAP33 ARID1A ATN1 BCL7C BLCAP CAPRIN1 CCNA2 CCND2 COPS8 COX7A2 CST6 CTBP2 CYP2A7P1 CYP2E1 DTNA DUSP22 DYRK2 EI24 ETV2 FUS HBB
HIC2 HSPA1L INVS LMO4 LOC100508797 MLNR MPP3 MRPL15 MT1G PIN1P1 PKP3 PNP PPP6R1 PROS1 PRR14 PTPRO RNF34 SRCAP TAF1A TDRD3 TRIM13 UBQLN2 VCAM1

Down-regulated or lower (94):
ABHD2, ACTB, ADAM5, ADCY1, ALAD, ALOX12, ALOX12B, AMD1, AMH, ANXA3, APOL5, APP, ARF1, ARIH2, ARL1, ARL4C, ASB4, ATP6V1D, ATXN7L1, AURKA, BABAM2, BAZ1B, BCAR3, BCL6, BZW1,
CASP2, CD24, CD55, CD7, CD86, CDC14A, CDC16, CES3, CHMP6, CIAO3, CIB2, CISD1, CMKLR1, CNOT4, COASY, DCAKD, DDOST, DDX27, DEGS1, DUSP3, DUSP4, EED, EFCAB14, EIF4EBP1, ELF5,
EPHA3, FKBP15, FKBP4, FLJ11292, FOLH1, FTCD, GABRG2, GARNL3, GFER, GFI1B, GGTLC2, GK, GNAS, GNPDA1, GPC4, GPX7, GRIN2C, GUCY1A2, H2BC5, HAMP, ICAM3, KHDC4, KIF14, LAGE3, MYL9,
NFE2L2, NRCAM, PAFAH1B3, PIP4K2B, PRKACA, PSME2, RALA, RPS6, RRP8, SACK1E, SATB1, SOCS2, STAT5B, TFDP1, TGFBR2, TIMM17B, TPD52L2, TSPAN3, UBE3C
